Gene set: lisuride-6682
Species: Homo sapiens
Database: Harmonizome dataset CMAP Signatures of Differentially Expressed Genes for Small Molecules
Set type: small molecule perturbation
Association: gene-small molecule associations by differential expression of gene following small molecule perturbation
Measurement: gene expression by microarray

Increased expression (100):
HTR1F, CPS1, SSX3, EPS8L1, TSPAN2, ITGA9, KIT, POLR2J4, OBSCN, HOOK1, PPP1R15A, TLK1, PPP2R2B, WDR59, RAB6B, CYP1B1, TFCP2L1, BCL2L11, DIAPH2-AS1, RAPGEFL1, QSER1, JAK2, ARC, DNAJB5, NFX1,
RASA3, KHDRBS2, RBMXL2, CXCR4, RARG, CPT1A, SULT1E1, CYP3A5, CFAP70, BAGE, FLT3LG, TADA3, MAPK8, ZNF334, DIMT1, BMP8A, ADAM22, KAT2A, NTRK2, CD160, CCR7, PIN4, PRKACA, FRMPD1, ARHGDIA,
CALCR, CHAT, PDE4B, CES3, TFDP3, TRPA1, CRYGD, ITGB3, LINC00115, GJA8, KMT2A, RSPH14, TLR5, KANSL1L, TCP11L1, ARHGAP28, SNX13, KLF13, PTN, CFAP68, HEXA, ACHE, MBTD1, ARHGAP26, NR2E3,
PTGER3, KCNA6, TJP3, TNFAIP3, ABL2, ENOX2, HNRNPM, PAPPA2, NOX1, CFLAR, ADGRG1, SIRT4, RALGAPA1, HOXB6, SLC6A16, RPL10, SYNE3, L3MBTL1, DOCK10, PSG11, BAIAP3, CAVIN1, ZNF609, MTCP1, CCDC134

Decreased expression (95):
ZBTB33, ANXA2P1, CST1, IFT54, ETNK2, PAQR6, ZNF747, H3C11, NTF3, CFAP69, PRSS53, CNKSR2, CBX8, TMC7, TRPV1, ITPKA, NOD1, MRPL46, THBS3, STAG3, FCGR2A, FOXN2, FARP2, CCDC186, SAYSD1,
GIT1, SLC5A5, PPP1R2C, NNAT, CHRDL1, CNGB3, BRINP2, TIAM2, IL22, STMN3, NDUFAF5, HMGB3P1, SYT17, VN1R1, IL17RB, RAB40A, GPC3, HOXA7, IL17RA, LY6D, CCL27, SLC9A8, NHERF1, KLHL4, TSKU,
ITGB7, PSMB9, HESX1, ZBTB22, MGP, CAPN15, TM6SF1, TMPRSS2, UGT2B28, FURIN, ADTRP, KIFC3, HDAC11, TTLL7, MUC2, EYA3, HSPB6, EFNB1, HOXA1, ZNF358, GLS2, PC, NPHS2, SLC68A1, LYRM9,
ST7L, TAGLN, OVGP1, SNRPN, ZNF385D, CYSLTR1, DBNDD1, OR12D2, LY6G6C, MTSS2, ODF2, FAM86C1P, TRDMT1, ALOX12, CDK20, FBXL7, STEAP4, SIRT6, KRT86, CYB5R2
